# Polymorphisms Coding Subunits Ageing-Related GSE114256 1

Organism: Mus musculus
Source: Enrichr library RNAseq Automatic GEO Signatures Mouse
Set type: genes differentially expressed between conditions of a GEO RNA-seq study

Up-regulated or higher (250):
Zfp54 Ptp4a2 Ndufaf4 Psma2 Nr1h4 Arpp19 Tmem128 Selenof Atp5mg Atp5mf Ublcp1 Emc6 Gm13461 Prdx4 Prdx1 Rps17 Mpc1 Cetn3 Ndufb4 Sec11c Ndufv2 Rpl15 Fam25a Rpl22l1 Zcrb1
Med21 mt-Nd3 mt-Nd6 Rap1a Bola3 Pdcd5 Tpt1-ps3 Rpl27a Mrpl12 Kdg4 Ndufa13 Atp5mk Psma1 Mrps21 mt-Co2 Uqcrh Mtres1 Ier3ip1 mt-Co3 G6pc1 Ntan1 Mrpl45 Esrra H3f3a Cbr1
Igfbp1 Rps21 Rps25 Rpl13 Commd2 Cox7b Rpl26 Rnf166 Tbca Dcun1d5 Gm10177 Rps27a Ciao2a Sub1 Gm15500 Ugt2b36 Snrnp27 Mrpl46 Mrpl34 Cox6c Pdcd10 Cox7c Rpl17 Nol7 Ssr4
Rps27 Mrpl48 Cox16 Svbp Rpl15-ps3 Tmem70 Rpl13a Wfdc17 Akr1c20 Gm15375 Mrps18c Ndufb5 Dnajc15 Thoc7 Mrpl13 Pigp Polr1d Mrps7 Pttg1 Eif3j1 Il1b Pbdc1 Rbis Rps12-ps3 Rpl35
Rps11 Vti1b Rpl5 Sf3b6 Apoc2 Leap2 Sdhaf4 Srp9 Gpx4 Atp5f1c Tomm22 Spp2 Gm4332 Ift20 Tm2d1 Ndufs4 Fam162a Tmem126a Gm10288 Cox7a2 Cdk4 Rps15a Nedd8 Timm8b Pstk
Ndufb4c Stmn1 Rsl1d1 Arrdc4 Sumo2 Tmem256 Fkbp3 Ak6 Atp5pf Rps7 Coa6 Abracl Atp5pb Tpt1 Ndufab1 Coxfa4 Akr1c6 Rpl35rt Rmdn1 Rpl24 Mtx2 Rpl22 Commd9 Memo1 Bccip
Snrpb2 Ccdc107 Sumo1 Uqcrb Rps24 Rdh14 Denr Mrps28 Hint1 Cebpzos Eif2s2 Glrx3 Tma7 Rpl39-ps1 G0s2 Chchd3 Gm28438 Pfdn1 Rpl31 Ubl5 Crls1 GM11518 Rps6-ps4 Mrps33 Gng5
Rtraf Tiparp Zfp947 Timm8a1 Mrpl33 Gng11 Fndc4 Cgrrf1 Higd1a Immp2l Rps27l C1d Coq3 Nsa2 Ngrn Nop9 Irs2 Rpl34 Mrpl20 Ndufb6 Mrpl47 Gm10123 Tmem243 Timm23 Glrx
Bud31 Ptrh2 Snrpe Ndufb2 Cnst Mrpl53 Isca2 Tomm20 Ggct Chchd1 Mocs2 Ndufs5 Mrpl11 Atp5mj Zfp938 Siah2 Slc25a25 Eef1b2 Rpl39 Rps13 Slirp Coa3 Psmb1 Pet100 Ndufc1
Ndufc2 Mrpl32 Zfp637 Cox11 Immp1l Jtb Smim26 Fabp7 Nsmce4a Atp6v0e Mrpl30 Zcchc17 Cep20 Lsm5 Cox5a Lsm1 Rps7-ps3 Pfdn4 Mix23 H2az1 Ndufa5 Gm10053 Cycs Dnajc19 Trappc2b

Down-regulated or lower (250):
1700109H08Rik, 2610005L07Rik, Abca6, Abcc5, Abcc9, Acaca, Actn1, Adcy9, Adgrf5, Aff1, Aff4, Agrn, Akap13, Ankfy1, Ankhd1, Ano1, Ap2b1, Arhgef11, Arhgef12, Arid5b, Ash1l, Atf7, Atm, Atp2a3, Bach2,
Birc6, Bptf, Btbd7, C3, C4b, Caprin2, Cbl, Cdh5, Cep350, Cep85l, Chd6, Chd8, Cic, Col14a1, Col4a1, Col4a2, Col5a1, Coro7, Cramp1, Crebbp, Crim1, Dchs1, Dgkh, Dll4, Dock1,
Dsp, Dync1h1, Dysf, Egr1, Eif4ebp2, Eif4g3, Emc1, Ep300, Ep400, Epg5, Ern1, Flna, Flnb, Flt1, Flt4, Fmnl1, Fn1, Fnbp1, Gapdhs, Gcn1, Glg1, Gm15801, Gm17022, Gm26566, Gm26992,
Gm28035, Gm28539, Gm3052, Gm43498, Gm8181, Gm8783, Gm9978, Hcfc1, Hectd4, Hipk1, Hipk3, Hmcn1, Hspg2, Ift172, Igf1r, Igf2r, Il6st, Ilf3, Ino80d, Insr, Ints1, Itga1, Itgax, Itgb7, Itpr1,
Itpr3, Kansl1, Kat6a, Kcnj15, Kdr, Kif1b, Kiss1r, Klf12, Klhl28, Kmt2a, Kmt2c, Kmt2d, Kmt2e, Lama1, Lama2, Lama5, Lamb1, Lamc1, Lcor, Lnpep, Loxl2, Lpp, Lrp1, Lrp2, Macf1,
Med12, Med13l, Hgf, Mrc1, Mrc2, Mrtfb, Mtcl2, Myh9, Mylk, Myo10, Myo1d, Myo7a, Ncoa2, Ncoa3, Ncoa6, Nf1, Nfat5, Nid1, Nlrc5, Nos1ap, Notch1, Nrxn1, Numa1, Nup188, Nup210,
Parp4, Pcdhgb6, Pcdhgc3, Pclo, Pcnt, Pde10a, Pdgfrb, Peak1, Phc3, Phlpp1, Piezo1, Pik3r4, Pla2r1, Plec, Plekhg2, Plxna4, Pml, Pogz, Polr2a, Ppfibp1, Prelp, Prex1, Prg4, Prkca, Prpf8,
Prr14l, Prrc2b, Prrc2c, Tep1, Ptpn23, Ptprb, Ptprf, Pum1, Pxdn, Rab3gap2, Reln, Rlf, Robo4, Sash1, Sema3d, Sema5a, Sema6d, Serinc5, Setd2, Sap130, Shank3, Sik2, Slc41a1, Slc60a1, Slf2,
Smad9, Smcr8, Snrnp200, Sntb2, Spata13, Spen, Sptan1, Sptbn1, Srcap, Srrm2, Stab1, Stab2, Stard9, Stat3, Sulf1, Syne2, Tbc1d5, Tenm3, Tet3, Tjp1, Tln1, Tln2, Tmem245, Tmem72, Tnpo1,
Tnrc6b, Trim56, Trrap, Ttc28, Ubap2, Ubap2l, Ubr4, Ubtd2, Utrn, Vps13b, Vps13c, Vps13d, Vwf, Wasf2, Wdfy3, Wdfy4, Zc3h12c, Zfp366, Zfp369, Zfp568, Zfp704, Zfp871, Zfyve26, Zyg11a, Zzef1

Study: GSE114256
